Organism: Mus musculus
Source: Enrichr library RNA-Seq Disease Gene and Drug Signatures from GEO
Set type: genes differentially expressed between conditions of a GEO RNA-seq study
Resource: http://www.ncbi.nlm.nih.gov/geo/

Up-regulated or higher (498):
Acsl3, Acta2, Actg1, Actn1, Add1, Ak4, Akap1, Akap12, Aldoa, Alg13, Alpl, Amotl2, Ankrd12, Anln, Anxa2, Anxa6, Anxa7, Ap2b1, Ap3b2, Apaf1, Apoe, App, Arl4c, Arrb1, Asah1,
Ash2l, Asns, Asph, Atp1b1, Atp5f1c, Atp6ap1, Atp6ap2, Atp6v0b, Atp6v0d1, Atp6v1a, Atp6v1b2, Atp6v1g1, Atxn10, Axin2, B4galt6, Bach1, Bhlhe40, Bnip3, Bnip3l, Brpf3, Bsg, Btg2, Nhsl3, Calcoco2, Cald1,
Calr, Calu, Canx, Cap1, Capn5, Ccdc47, Ccdc80, Ccn1, Ccn2, Ccng1, Ccni, Cd164, Cd24a, Cd63, Cd9, Cdkn1a, Cenpe, Chd2, Ckap5, Ckb, Ckmt1, Clcn3, Clcn5, Cldn4, Cldn6,
Clic1, Cln6, Clstn1, Cltc, Cnih1, Cnn2, Cnn3, Col12a1, Col1a1, Col1a2, Col4a1, Col4a2, Col5a1, Copa, Copg2, Coro1b, Cox7a2l, Coxfa4l2, Cpeb1, Cpt1a, Csrp1, Ctsa, Ctsb, Ctsd, Ctsl,
Cyp51, Phaf1, Ddit4, Ddx3y, Dnah8, Dnm1l, Dppa3, Dppa5a, Dsg2, Dsp, Dst, Dtl, Dusp1, Dusp11, Dync1h1, Eef1a1, Eef1b2, Eef2, Egln1, Egr1, Egr2, Eif2s2, Eif2s3y, Eif4a2, Eif4b,
Elf3, Eno1, Eno1b, Ephx2, Eps8l2, Erdr1x, Ero1a, Espn, Exoc4, Fabp3, Washc2, Fau, Fbln1, Fbln2, Fbxo15, Fdps, Fem1b, Fgfr1, Fgfr2, Fkbp9, Flna, Flnb, Flt1, Fn1, Fnip1,
Fos, Fosb, Frem2, Fryl, Fscn1, Ftl1, Fxyd6, Gaa, Gabarap, Galnt1, Galnt7, Gapdh, Gdi1, Ggnbp2, Glipr2, Gls, Gm10275, GM10800, Gm13394, Gm13456, Gm15427, Gm15500, Gm21092, Gm2a, Gm5148,
Gm5869, Rps7-ps3, Ncoa4-ps, Gm7536, Gm8355, Gnai2, Gnas, Gpx4, Grina, Grn, Grsf1, Gsk3b, Hat1, Hes1, Hexa, Hexb, Hip1, H2ac23, Hjurp, Hk1, Hmgcr, Hmgxb4, Hnrnpa2b1, Hnrnpa3, Hnrnph1,
Hs1bp3, Hs6st1, Hsp90aa1, Hsp90b1, Hspb8, Hspg2, Idh1, Ifi30, Ifitm1, Igf2r, Igfbp2, Igfbp3, Impact, Inpp5d, Insig1, Iqgap1, Irs2, Ist1, Itgb1, Jam2, Jun, Kank2, Kazn, Kif1a, Kit,
Klf6, Klhl13, Kmt2e, Krt18, Krt8, Ktn1, Lama5, Lamp1, Lamp2, Ldha, Ldhb, Ldlr, Lefty1, Lefty2, Lgals1, Lima1, Lox, Loxl2, Lpp, Lrpap1, Macroh2a1, Maged1, Magt1, Map3k1, Map3k9,
Megf8, Mest, Mib1, Mkln1, Mme, Mroh1, Msmo1, mt-Co1, mt-Co3, Mt1, Mtf2, Mtpn, Myh10, Myh13, Myh9, Myl6, Myl9, Myo10, Nampt, Nanog, Ndrg1, Nectin2, Nes, Nfkbia, Nmt2,
Notch3, Npc2, Nsd2, Nup205, Nup210, Ogdhl, Osbpl1a, P4ha1, P4hb, Pdpn, Peg10, Peg3, Pfkfb3, Pfkl, Pfkp, Pgk1, Pgm2, Gpi1, Pip4k2c, Pkm, Plagl1, Plcg2, Plekha2, Plekhf2, Plekhh1,
Plk2, Plod2, Plp2, Pltp, Plxnb2, Pnma5, Podxl, Ppme1, Prdm14, Prom1, Prph, Prrc2b, Psap, Ptk7, Ptp4a1, Ptprs, Pvr, Qki, Rab11fip1, Rab18, Rack1, Radil, Ralgds, Rbbp7, Renbp,
Rhoa, Rhob, Rlim, Rnf213, Rnpep, Rpl10, Rpl10a, Rpl11, Rpl12, Rpl13, Rpl13a, Rpl14, Rpl17, Rpl17-ps5, Rpl18-ps1, Rpl18a, Rpl22, Rpl23, Rpl23a, Rpl26, Rpl27a, Rpl28, Rpl3, Rpl30, Rpl30-ps9,
Rpl31, Rpl32, Rpl35a, Rpl36a, Rpl37, Rpl38, Rpl39, Rpl4, Rpl5, Rpl6, Rpl7, Rpl9, Rplp0, Rplp1, Rpn1, Rps10, Rps12, Rps12-ps3, Rps15, Rps15a, Rps16, Rps17, Rps18, Rps19, Rps2,
Rps2-ps10, Rps20, Rps23-ps1, Rps24, Rps25, Rps26, Rps27, Rps27a, Rps28, Rps29, Rps3, Rps3a1, Rps3a3, Rps4x, Rps5, Rps6, Rps8, Rps9, Rpsa, Rpsa-ps10, Rragd, Rreb1, Rtn3, S100a13, Scd1,
Scd2, Sdc4, Sec61a1, Seh1l, Serpine1, Serpinh1, Sesn3, Sf3b1, Sfmbt2, Sgce, Sgo2a, Sgpl1, Sh3pxd2a, Sin3b, Sipa1l2, Slc12a7, Slc16a3, Slc16a6, Slc25a4, Slc2a3, Slc38a6, Slc38a7, Slc39a1, Smc4, Smcr8,
Smg1, Smtnl2, Snd1, Soat1, Spag9, Sparc, Spg11, Sqstm1, Srebf2, Ssh1, St13, St14, Stk38, Stt3b, Stx3, Tagln, Tagln2, Taok3, Tceal9, Tead1, Tecr, Tes, Tfap2c, Tfcp2l1, Tfrc,
Thbs1, Timp3, Tjp3, Tle3, Tnc, Tnks2, Tnpo1, Tom1, Tomm20, Tpi1, Tpm1, Tpm4, Tpp1, Tpt1, Tra2a, Trim67, Triobp, Trp53inp1, Trpm7, Tsc1, Tsc22d1, Ttc3, Tuba1a, Tubb2b, Tubb6,
Txn1, Txnip, Uap1l1, Uba52, Ubc, Uhrf2, Utp14b, Uty, Vat1, Vim, Vps13b, Vps26a, Vps35, Wbp2, Wdfy1, Xlr3a, Xlr5b, Xpnpep1, Ywhag, Zc3h14, Zfp516, Zfp655, Zmynd8

Down-regulated or lower (498):
Resf1, Aars1, Abcf1, Abcf2, Acaca, Acin1, Actb, Actn4, Adam23, Adarb2, Adgrl1, Aff4, Ahctf1, Ajuba, Ak2, Akr1b1, Amd1, Ankrd11, Anp32b, Anp32e, Aqr, Arid1a, Asxl1, Atf4, Atic,
Atp1a1, Atp5f1a, Basp1, Baz2a, Bcat1, Bclaf1, Bend3, Bex1, Birc6, Bms1, Bop1, Bptf, Btf3, Bzw1, Cacybp, Cad, Capns1, Caprin1, Cbx1, Ccnb1, Ccnd1, Ccnd3, Ccne1, Cct3, Cct5,
Cd59b, Cdc20, Cdc5l, Cdh1, Cdk12, Cdk2ap1, Cdv3, Cecr2, Celf1, Cfl1, Chchd10, Chd1, Chd4, Chd9, Cherp, Churc1, Cluh, Cmah, Cnbp, Cnot3, Cobl, Col18a1, Coro1c, Cripto, Ctbp2,
Ctnna1, Ctnnal1, Cyb5b, Nopchap1, Ddx18, Ddx19a, Ddx21, Ddx39b, Ddx3x, Ddx46, Ddx5, Dek, Dhx15, Dhx8, Dhx9, Diaph1, Dkc1, Dlc1, Dnajb6, Dnajc8, Dnmt1, Dnmt3a, Dnmt3b, Dnmt3l, Dnttip2,
Dock6, Dppa2, Dppa4, Dpy30, Drosha, Epop, E2f4, E2f8, Eftud2, Ehmt2, Eif3b, Eif3c, Eif3d, Eif3k, Eif3l, Eif4a-ps4, Eif4a1, Eif4a3, Eif4ebp1, Eif4g1, Eif4g2, Eif4h, Eif5, Eif5a, Elac2,
Enah, Enc1, Enpp3, Ep300, Epha2, Erf, Etf1, Etnk1, Etv4, Etv5, Ewsr1, Fam169a, Fasn, Fat1, Fblim1, Fgf4, Fkbp4, Foxp1, Foxp4, Fth1, Ftsj3, Fubp1, Fubp3, Fus, Fzd7,
G3bp1, G3bp2, Gab1, Gart, Gatad2a, Gemin5, Glul, Gm10259, Gm13237, Zfp980, Gm15459, Gm21596, Gm28437, Gm42927, Gm9531, Gnl3, Gpd2, Grb10, Gspt1, Gsta4, Gtf2i, H2az1, H3f3b, Hcfc1, Hdgf,
Heatr1, Hectd1, Hells, Hmces, Hmga1, Hmgb1, Hnrnpa0, Hnrnpab, Hnrnpc, Hnrnpd, Hnrnpdl, Hnrnpf, Hnrnpk, Hnrnpl, Hnrnpu, Hsp90ab1, Hspa4, Hspa8, Hspa9, Hspb1, Hspd1, Hsph1, Huwe1, Igf2bp1, Ilf3,
Impdh2, Incenp, Ipo4, Ipo5, Ipo7, Isyna1, Itpk1, Ivns1abp, Jade1, Jarid2, Jmjd1c, Kars1, Kat2a, Kat6b, Kdm1a, Kdm2a, Kdm2b, Kdm5b, Klf2, Klf4, Klf5, Kmt2d, Knop1, Kpna2, Kpnb1,
L1td1, L3mbtl2, Larp1, Lars1, Lars2, Lasp1, Lef1, Lifr, Lin28a, Lmnb1, Lrrc59, Ltbp4, Luzp1, Lyar, Macf1, Map1b, Map4, Mapk1ip1l, Mapk6, Marcksl1, Mat2a, Mcl1, Mcm2, Mcm3, Mcm4,
Mcm5, Mcm6, Mcm7, Mdn1, Mid1, Mkrn1, Mlf2, Msh2, Msh6, mt-Atp6, mt-Cytb, mt-Nd1, mt-Nd4, mt-Nd5, Mybbp1a, Mybl2, Mycn, Myrf, N4bp1, Naa15, Nacc1, Naf1, Nap1l1, Nasp, Ncapd2,
Ncoa3, Ncor1, Nedd4, Nfat5, Nisch, Nol6, Nolc1, Nono, Nop2, Nop56, Nop58, Npm1, Nsd1, Nsun2, Nucleolin, Nudc, Nup153, Nup93, Nup98, Odc1, Orc2, Otud4, Pa2g4, Pabpn1, Parp1,
Pcbp1, Pcbp2, Pdcd11, Pdk1, Pdzd4, Pelp1, Pfn1, Phb1, Phb2, Phc1, Pml, Polr1b, Polr2a, Pou2f1, Pou5f1, Ppia, Ppid, Ppm1g, Ppp2r2d, Pprc1, Prdx1, Prkn, Prmt1, Prmt5, Prpf8,
Prrc2a, Prrc2c, Psmc4, Psmd1, Psmd11, Psmd3, Psmd7, Psme3, Ptbp1, Pten, Ptma, Ptprf, Pum3, Qser1, Rad21, Rad23b, Ran, Ranbp1, Rangap1, Rarg, Rbbp4, Rbm25, Rbm27, Rbmxl1, Rbpj,
Rbpms2, Rcc2, Rcor2, Rest, Rfc5, Rif1, Rnf10, Rnf44, Rpa1, Rpl7a, Rpl7l1, Rps4l, Rrm2, Rrn3, Rrp1b, Rrp9, Rsl1d1, Ruvbl2, Sall1, Sall4, Senp3, Sephs1, Serbp1, Set, Setx,
Sf1, Sf3a1, Sf3b2, Sf3b3, Sfpq, Sin3a, Sinhcaf, Slc20a1, Slc29a1, Slc2a1, Slc38a2, Slc39a14, Slc3a2, Slc7a1, Slc7a3, Slc7a5, Smarca4, Smarca5, Smarcad1, Smarcc1, Smarcd1, Snf8, Snrnp70, Snx5, Son,
Sox2, Spen, Spred1, Spry4, Srcap, Srm, Srpk1, Srrm1, Srrm2, Srrt, Srsf1, Srsf2, Srsf6, Ssb, Ssrp1, Stip1, Stmn1, Sumo2, Supt16, Supt6, Syncrip, Tardbp, Tasor2, Tcf20, Tcof1,
Tdh, Tet1, Tet2, Tfdp1, Tfe3, Thrap3, Tjp2, Tle4, Tmem131, Tmem72, Tns3, Tomm40, Tomm70a, Trp53, Tpm3, Tpr, Trim28, Trim71, Trip12, Tuba1b, Tubb4b, Txnrd1, U2af2, Uba1, Uba2,
Ubap2, Ubap2l, Ube2d3, Ube2s, Ube2v1, Ubqln1, Ubqln4, Ubr4, Ubr5, Ubr7, Ubtf, Uchl5, Unc13d, Urb2, Usp1, Usp10, Usp28, Usp7, Usp9x, Utf1, Utp20, Utp4, Vamp3, Vars1, Wapl,
Wbp11, Wdr43, Wdr77, Wdr82, Xpo1, Xpo7, Xpot, Ybx1, Ybx3, Ywhae, Ywhaq, Zc3h18, Zdbf2, Zfp207, Zfp42, Zfp518b, Zfp532, Zfp57, Zic3, Zfp106, Zfp462, Zfp740, Zscan10

Gene set: PRDM14 KH2 embryonic stem cells Knockout GSE71674
Study: GSE71674
